Set: CRCGN017_MCF10A.TP53.M_24H:F07
Species: Homo sapiens
Database: Harmonizome dataset Carcinogenome Chemical Perturbation Carcinogenicity Signatures
Description: scopolamine hydrobromide tri-hydrate 100.97 um perturbation at 24 h in MCF10A.TP53.M (Carcinogenome)
Set type: small molecule perturbation
Association: gene-small molecule perturbation associations by differential expression of gene following small molecule perturbation
Measurement: gene expression by L1000 assay

Increased expression (13):
AMDHD2, ADAM10, FGFR4, PNKP, ZNF318, OLFML2B, DPH2, YTHDF1, TPD52L2, DEAF1, PPP1R26, RBP4, TCFL5

Decreased expression (9):
KIF20A, KDM3A, SLC7A5, PIH1D1, PPP2R5E, ALDH7A1, KRT14, RAD51C, WNT10B
